Organism: Homo sapiens
Source: Enrichr library LINCS L1000 Chem Pert Consensus Sigs
Set type: genes differentially expressed after treatment with a drug or compound
Resource: https://maayanlab.cloud/sigcom-lincs/#/Download

Up-regulated or higher (247):
ABCC5 ABHD3 ACAT2 ADAM28 ADAMTS1 ADD3 ADGRE2 ADIRF AFP AGT AHSG AK4 AKR7A2 AMD1 AMDHD2 ANPEP AQP3 ARHGAP15 ARHGDIB ARHGEF6 ARPP19 AURKA AUTS2 BAG1 BLNK
BTG3 BTK C2CD2 C3 CA12 CA2 CAPN1 CARMIL1 CASP4 CBFB CCNB1 CD53 CD74 CD9 CDCA4 CDKN2A CGRRF1 CHEK2 CHMP6 CHPT1 CKS2 CLCA1 CLDN8 CNOT7 COL6A2
COL9A3 COMMD10 CSGALNACT1 CSRP1 CXCL14 CXCL2 CXCL8 CYBA CYBRD1 CYFIP1 DAXX DCLRE1C DCTPP1 DDX21 DDX47 DENND1A DKC1 DMD DNAJA3 DUSP6 EIF4G1 EIF5 EML4 ENO2 EPB41L4B
ETV6 EXOSC4 F2RL1 FABP1 FAM162A FAR2 FCGBP FGFR2 FGFR3 FMO5 FXYD1 GAL GALNT3 GAP43 GATM GK GLUL GMDS GNAI1 GOLM1 GPC3 GPM6B GPX2 GPX7 HBB
HIC2 HK2 HOXC4 HSD11B2 HSPA2 HSPD1 HUS1 IGF2BP3 IKZF1 IL1R2 IL1RN IL6ST ITGA6 ITM2C JMJD6 KIF20A LMO4 LOX LPAR1 LRRFIP1 LSG1 LTF LYZ MAFB MAN1C1
MAP2K6 MAPKAPK5 MECOM MELK MEOX2 METTL8 MRS2 MT1E MT1F MT1G MT1H MT1HL1 MT1M MT1X MT2A MTAP MTUS1 MUC5AC MX2 MXRA7 MYBPC1 NDRG1 NGRN NIPA2 NMI
NOP16 NOP2 NQO1 NR3C1 NRN1 NTRK2 NXT1 ODAM OLFML2B OXA1L PAK1 PARL PBK PCNA PCOLCE2 PDE4B PDE4DIP PEBP1 PFKP PGC PHLDA1 PI3 PLA2G2A PLAAT4 PLAC8
PLCG2 PLEKHB1 PLK1 PLTP PNO1 POGLUT1 POLR2I PRDX6 PRKCB PRKRA PRPF4 PRR4 PUDP PWP1 QDPR RAB40B RAD51AP1 RARRES1 RBM38 RELB RGS1 RNASE6 RNASET2 RPP40 RPS4Y1
RRP15 S100A2 SDC2 SELENOP SELENOT SERPINA3 SERPINI1 SLC25A12 SLC27A2 SLC2A5 SLC6A8 SLN SNRPA1 SORL1 SPAG4 SPATS2L SPINK4 SPRY2 SRPRB SRSF7 ST6GAL1 STATH STC1 STIMATE STOM
SUMO3 SYBU TF TFCP2L1 TFPI TGFBR2 TLK1 TMEM243 TMEM50B TMT1A TPM2 TPM4 TSPAN8 UGT2B28 USP46 UXS1 VAMP8 WDR12 WFDC2 ZG16 ZNF395 ZNF586

Down-regulated or lower (240):
ABCC3, ABLIM1, ACADVL, ACTA2, ADGRF5, ADGRL4, ADO, AGPAT1, AGRN, AHNAK2, ALOX15B, AMIGO2, AMOTL2, ANXA1, ANXA6, AOX1, APOD, ARHGAP29, ARMCX1, ATP6V0A4, ATP8B1, BACH2, BEX1, BLVRB, BMP4,
CACNA1D, CALB2, CAP2, CAV1, CCDC92, CCN1, CCN2, CD55, CDC20, CDC42BPA, CDO1, CEACAM5, CEACAM6, CELSR2, CHAC1, CLC, CLEC11A, CLGN, CLIC5, COL11A1, COL4A3, COPA, CTSD, CYP17A1, CYP39A1,
DAAM1, DEGS1, DOCK9, DPYSL2, DSC1, DYRK3, DYSF, E2F2, EEF1A2, EEF2, ENPP4, EPB41L3, EPS8L2, ESR1, EXT1, FABP4, FBXO28, FCN1, FGR, FHOD3, FILIP1L, FLG, FLRT3, FOXO1, FUT1,
FXYD6, G0S2, GABBR1, GALC, GALNT11, GAPDH, GIMAP4, GJA1, GPATCH8, GPX3, GREB1, GREM1, GSTA4, GTPBP2, GULP1, HECA, HLA-B, HLA-C, HLA-DQB2, HLA-E, HLA-F, HMGCS1, HSPB8, HTRA1, IER5,
IFI27, IFI6, IFT57, IGF1, IMPDH2, INHBA, INHBB, IRS1, IRS2, ITGA3, ITPR3, JAG1, JAK1, KCNK3, KCNN2, KLK2, KLK3, KRT1, KRT2, KRT23, LAMB2, LBH, LCK, LGR4, LXN,
MAMLD1, MATN2, MLPH, MMP11, MPDZ, MRPS16, MTCH1, MYBL1, MYH10, MYH9, MYLK, MYO6, MYOF, NAP1L2, NEFH, NELL2, NFASC, NID2, NINL, NOP53, NPR3, NPTX2, NPY1R, NRP1, NT5E,
NVL, OPN3, P4HTM, PAGE4, PALLD, PAPSS2, PCSK1N, PIN1, PLA1A, PLA2G4C, PLAT, PLD3, PLEKHM1, POLR2L, PRG2, PRKAR2B, PRKD1, PRR7, PSAP, PTN, PTP4A3, QPCT, RAB3B, RABAC1, RAI2,
RAP2A, RAPGEF4, RASGRP1, RECK, REXO2, RND3, RNH1, RTN3, S100A12, S100A7, S100A8, S100A9, SAMD4A, SCD, SCGB1D2, SCGB2A1, SCGB2A2, SDC1, SDC3, SEMA3C, SERPINB4, SGMS1, SGPL1, SHB, SIDT2,
SLAMF1, SLC25A6, SLC38A10, SLC47A1, SORBS2, SPOCK1, SPON2, SRSF11, ST6GALNAC2, STAT1, STON1, SUN1, SYT1, TCEA2, TFPI2, TGM2, THBS1, THBS2, TIMP1, TIPARP, TKT, TM9SF3, TMSB15A, TNIP1, TRIB3,
TSPAN4, TST, TUBB2B, TXNIP, UBB, UBR4, VEGFA, VNN1, VPS13A, WIPI2, WWC3, XCL1, ZBTB38, ZFPM2, ZSWIM8

Gene set: Fentiazac
